MCF7 ENZASTAURIN 1ΜM 24H
Homo sapiens, Enrichr library Sciplex Drug Perturbation Signatures 2025

Set type: genes differentially expressed after treatment with a drug or compound
Resource: https://jaspar.elixir.no/

Up-regulated or higher (499):
ABI1, ABI2, ABL1, ABL2, ACBD3, ACBD6, ACSF3, ACTN4, ACTR2, ADAMTS19, ADAR, ADARB1, ADNP, AFDN, AFF4, AHNAK, AIG1, ANKFY1, ANKIB1, ANKRD11, ANKRD46, ANKRD50, ANKS1B, AP2B1, APPBP2,
APPL2, AREG, ARF1, ARFGEF3, ARID4B, ARL15, ARL8B, ARLN, ARPC2, ARTN, ATP1B1, ATP5F1D, ATRNL1, ATRX, ATXN7L1, B2M, B4GALT1, BACE1, BAZ1B, BBX, BCLAF1, BICD1, BMP7, BRF1, BRK1,
CALM1, CBX5, CCDC148, CCDC186, CCND1, CCNI, CCNL1, CCNY, CCT5, CD2AP, CDC42, CDPF1, CDT1, CDV3, CDYL2, CELF1, CELSR2, CERS6, CHD4, CHD7, CHD8, CLASP2, CLDN4, CNOT1, CNOT10,
CNPY2, COBLL1, COL4A5, COP1, CRABP2, CRCP, CREBBP, CSDE1, CSNK1G1, CTCF, CTNNA1, CTNND2, CUL5, CXXC5, DAND5, DDHD1, DDX18, DDX5, DDX6, DEK, DENND1A, DGKH, DHX36, DIP2B, DMXL2,
DNAJA1, DNMBP, DOCK1, DSPP, DTNA, EEF2, EEIG1, EFCAB14, EHMT2, EIF2AK2, EIF2S3, EIF3A, EIF3H, EIF4B, EIF4G1, EIF4G2, ELK4, ELOVL5, EPHA4, EPRS1, ERRFI1, ESR1, FAF1, FAF2, FAM168B,
FBXL18, FBXO34, FEM1B, FLNB, FUT8, GAPDH, GART, GAS2L3, GATA3, GDE1, GFRA1, GLCCI1, GMPS, GNAI2, GNAS, GPCPD1, GPD2, GRB2, GSK3B, GTF3C4, GULP1, H2AZ2, H3-3B, HCFC1, HDGF,
HEATR6, HELZ2, HIP1, HIPK2, HM13, HMCN1, HMGB1, HMGN1, HNRNPA2B1, HNRNPC, HNRNPR, HNRNPU, HSP90AA1, HSP90AB1, HSP90B1, HSPB1, HSPD1, HSPH1, HUWE1, IFI27, IFI6, IFIT1, IFITM3, IMMP2L, INPP4B,
IPO8, IRS1, ISG15, ITPR2, ITSN2, JAK1, JMJD1C, KANSL1, KAT6A, KAT6B, KDELR1, KDM1A, KIDINS220, KIF13A, KLHDC10, KMT2A, KPNA1, KPNB1, KRT80, LAMC1, LAMP2, LARGE1, LARP1, LCOR, LDLRAD4,
LGALS3BP, LIMS1, LNX1, LONP2, LPCAT1, LPP, LRBA, LRP1B, LRRC58, LUC7L3, MACC1, MALRD1, MAP3K13, MAP3K2, MAP3K20, MAP4, MAPK3, MAPKAP1, MAPKAPK2, MARCHF7, MAST4, MAX, MB21D2, MBD5, MCC,
MCL1, MCM4, MED13, METTL16, MIB1, MKI67, MKLN1, MLEC, MLPH, MRPL13, MRPS18B, MTHFD1L, MTSS1, MXD4, MYO1D, MYOF, MYRIP, MYT1, NAALADL2, NACA, NAP1L1, NCAM2, NCAPG2, NCKAP1, NDUFA10,
NECAB1, NFE2L1, NIPAL1, NIPSNAP1, NOTCH2, NPM1, NR2F2, NRF1, NRIP1, NSD1, NUCKS1, NUDCD3, OAS3, OGA, OGFR, OTUB1, PABPC1, PANK3, PARP14, PARP9, PAXBP1, PDIA3, PDIA4, PFN1, PHACTR4,
PHC3, PHIP, PIEZO1, PIK3R1, PITPNC1, PKN1, PKN2, PLCH1, PLEKHA5, PLEKHA8, PLSCR1, PLXDC2, PMEPA1, POLG2, POM121C, POTEF, PPA1, PPFIA1, PPM1E, PPP1R12B, PPP4R3A, PRDX2, PREX1, PRIM2, PRKD1,
PRKDC, PRPF4, PRPF40A, PRR11, PRRC2C, PSMA1, PSMB4, PSMB7, PSMD6, PSPC1, PTBP3, PTMA, PTPRK, QSER1, R3HDM1, R3HDM2, RAB14, RAB29, RAB31, RAB7A, RACK1, RAD21, RAD23B, RALGPS2, RAMP3,
RAN, RANBP17, RAP1A, RBBP7, RBFOX2, RBM15, RBM17, RBM3, RBM33, RBM6, RERG, RHOA, RHOT1, RIGI, RNASE1, RO60, ROBO1, RPL11, RPL12, RPL13A, RPL15, RPL18, RPL21, RPL23, RPL27,
RPL29, RPL3, RPL32, RPL34, RPL38, RPL4, RPL6, RPL7A, RPLP0, RPN1, RPRD2, RPS13, RPS16, RPS17, RPS2, RPS23, RPS27, RPS3, RPS6, RPS8, RPSA, RSL24D1, RSRC1, RSU1, RXRA,
S100A11, S100A14, SAMD1, SAMD9, SCAF8, SCRN1, SDK1, SEC63, SERBP1, SERF2, SET, SETX, SH3BGRL, SIKE1, SIPA1L2, SKIL, SLC25A21, SLC25A24, SLC38A1, SLC4A7, SLC6A14, SLC7A2, SLC9A7, SLCO3A1, SMARCC1,
SMG1, SMIM44, SNRPB, SNRPD2, SOX4, SP100, SPAG9, SPECC1, SPIDR, SPPL2A, SPPL3, SRGAP1, SRRM2, STAT1, STK39, STRBP, SULF2, SYNE2, SYT1, SYTL2, TACC1, TAF1, TAF3, TAOK1, TAOK3,
TBC1D5, TBC1D9B, TCEAL4, TCF20, TENT4A, TET2, TFAP2C, THBS1, TKT, TMEM63A, TMEM64, TMTC3, TOB1, TOP1, TOP2A, TPD52, TPD52L1, TPI1, TPM3, TPR, TPST1, TRIM25, TRIM33, TRIM56, TRIP12,
TRMT61B, TRPM7, TSC22D2, TTC28, TUBA1B, TXNIP, UBB, UBE2Z, UBE3C, UBL4A, UBR5, UBXN4, UCK2, UGDH, USP1, USP32, USP53, USP7, UTP20, VAV2, VAV3, VCP, VEZF1, VGLL4, VIRMA,
VMP1, VPS13D, VPS72, WASF2, WDFY1, WDR33, WDR5, WDR59, WDR73, WWP1, XBP1, XRCC5, XRN1, YWHAB, YWHAE, YWHAZ, ZFAND3, ZFC3H1, ZFP36L1, ZKSCAN1, ZNF107, ZNF217, ZNF675, ZNRF1

Down-regulated or lower (498):
ABAT, ABCA12, ABCA2, ABCC5, ABHD17C, ACLY, ADAMTS9, ADCY1, ADGRG6, ADI1, ADIPOR2, AGR2, AK7, AKAP13, ALDH5A1, ALDH6A1, ANK3, ANXA2, ANXA4, AOPEP, APRT, ARHGAP17, ARHGAP21, ARHGAP24, ARHGAP35,
ARHGAP44, ARHGEF12, ARIH1, ARMC9, ARMH3, ASXL1, ASXL2, ATG7, ATP6AP1, ATP6V0E1, ATP8B1, ATP9A, ATXN7, BABAM2, BASP1, BCAS1, BCAS3, BCL2L1, BCL9L, BICDL1, BMPR2, BRCA2, BRIP1, BSG, BTBD7,
BTBD9, C1QTNF6, CACNA1D, CACNG4, CADPS2, CALCR, CALR, CALU, CANT1, CAPZA1, CBFA2T2, CCDC122, CCDC124, CCN5, CCSER1, CCT2, CD151, CD276, CD63, CD81, CD9, CDC123, CDK19, CDK4, CEMIP2,
CENPN, CEP104, CEP95, CFAP161, CFAP44, CFAP97D1, CHD6, CLASP1, CLIC4, CLINT1, CLIP1, CLPTM1, CMC2, CNKSR3, COPS3, COQ8A, COX6A1, COX6C, COX8A, CPSF7, CREB3L2, CRIP2, CRK, CRYBG1, CSE1L,
CST3, CTNNB1, CTSD, CUX1, CYFIP1, DARS1, DCDC2, DDOST, DEPTOR, DHX32, DLC1, DLG5, DNAJC15, DNASE1L1, DNM1L, DOK7, DSCAM, DST, DSTYK, DYM, DYNC2I2, DYRK1A, E2F3, EAPP, ECE1,
EIF3G, ELAPOR1, ELF2, ELOF1, ELP2, EMSY, ENO1, ENTREP1, EPS15, ERBB4, ERCC2, EXOC5, EXT1, EZR, FAM120B, FAM193A, FAM91A1, FANCA, FBP1, FBXL17, FBXO9, FBXW4, FER, FKBP3, FKBP5,
FKBP8, FLNA, FNBP1, FOXO3, FRYL, FTL, FUCA2, FXYD3, FZR1, GAPVD1, GCC2, GEMIN5, GFPT1, GIGYF2, GNAI3, GNAQ, GNGT1, GOLPH3L, GPATCH8, GPC6, GPR107, GPRC5A, GREB1, GREB1L, GRHL2,
GRN, GTF2IRD1, GTF2IRD2B, HECTD1, HECTD4, HERC4, HEXA, HIVEP3, HS6ST3, HSPA1A, IDE, IGF1R, IGFBP5, INTS6, IP6K1, IPO9, IQGAP1, ITCH, ITGB5, IVD, JUP, KDM2B, KDM6A, KHDC4, KIAA1671,
KLHDC3, KLHL20, KLHL28, KPNA3, KPNA6, KRT18, KRT19, KRT8, KTN1, KYNU, L2HGDH, LAMP1, LAPTM4A, LAPTM4B, LDLR, LGALS12, LGALS3, LGR4, LITAF, LLGL2, LMNA, LRP10, LSM14A, LUC7L, LURAP1L,
MACF1, MACROD2, MAD1L1, MAP3K1, MAP3K3, MAP4K5, MAPK6, MAPK8, MARCHF6, MARK3, MBTD1, MCU, MED13L, MGAT4A, MINDY3, MLLT3, MOGAT1, MOSMO, MPHOSPH10, MPP7, MPRIP, MREG, MRPS11, MSI2, MTF2,
MTOR, MUC16, MXD3, MYH9, MYLIP, MYO16, MYO1E, MYO5A, MYO5B, MYO5C, N4BP2L2, NALF1, NASP, NCOA3, NCOA6, NDUFAF6, NEO1, NFAT5, NFIB, NFYC, NHERF1, NIPAL2, NIPBL, NKTR, NPDC1,
NPLOC4, NPNT, NR2C2, NRG3, NSD3, NSMCE2, NXNL2, OLA1, OSBPL10, P4HB, PACS1, PAFAH1B1, PAIP2, PAN3, PARD6B, PATJ, PAWR, PBX1, PBX3, PCBP3, PCED1B, PCMT1, PDS5A, PDS5B, PDSS2,
PDZRN3, PFKP, PHPT1, PHYKPL, PI4KA, PICALM, PIK3C2A, PIK3C2B, PIP5K1A, PLD3, PLEKHA6, PLOD2, PLPP3, POLA1, POLR2B, PPDPF, PPHLN1, PPIA, PPIB, PPM1D, PPP1CA, PPP1R13B, PPP2R5C, PPP2R5E, PRDM2,
PRKCE, PRKCSH, PSEN1, PSMC2, PSMC3, PSMC5, PTDSS1, PTGES2, PTK2, PTPRE, PTPRF, QSOX1, RAB11FIP3, RAB1A, RAB5A, RAB6A, RAD51C, RASGEF1B, RASSF3, RC3H2, REEP5, RGS3, RHEB, RILPL1, RNF115,
RNF13, RNF216, RNF41, RPL23A, RPL30, RPL37, RPLP1, RPN2, RPS11, RPS21, RPS5, RPS6KA5, RPS6KB1, RPS9, RRM1, RSF1, RTN4RL1, SCAF11, SCAMP2, SCD, SCUBE2, SDCCAG8, SEC11A, SEC24A, SETD5,
SGCG, SH3BP5, SHANK2, SHISA9, SIDT1, SIK3, SIPA1L1, SIPA1L3, SKA2, SLC1A5, SLC25A1, SLC25A25, SLC25A43, SLC2A10, SLC35H1, SLC38A2, SLC39A11, SLC39A6, SLC44A2, SMARCA2, SMIM14, SMURF2, SMYD3, SND1, SOS1,
SOS2, SPG11, SPG7, SPICE1, SPINT2, SPOP, SPTBN1, SPTSSB, SRGAP2B, SRSF4, SSR4, ST3GAL3, ST6GALNAC2, STC2, STK10, STK24, STX5, SULT2B1, SUMF2, SVIL, SYNGR2, TAF15, TAF1B, TAF2, TANC2,
TASOR2, TBK1, TCF12, TEAD4, TECPR2, TENM3, TENT2, TET3, TFF1, THRB, THSD4, TIAL1, TIMM50, TM9SF4, TMCC1, TMED10, TMEM150C, TMEM164, TMOD3, TMPRSS4, TMTC2, TNFRSF11B, TNFRSF1A, TNK2, TNPO2,
TNRC18, TOP6BL, TRIM26, TRIO, TTC19, TTC9C, TUBD1, TXN2, TXNRD1, UBAP2, UBC, UBE2D2, UBE2E3, UBL3, UGGT2, UNC13B, UNK, UQCRQ, URM1, USP11, USP15, USP45, USP48, USP6NL, USP8,
VCL, VTI1A, VWA8, WDR70, WSB1, WWOX, XPO4, XPO5, XRCC6, YLPM1, YPEL3, ZCCHC7, ZDHHC7, ZFHX3, ZFR, ZNF148, ZNF367, ZNF609, ZNF627, ZNF638, ZNF703, ZNRF2, ZRANB3
